CPC004 MCF7 6H-sirolimus-10.0
Homo sapiens, Enrichr library LINCS L1000 Chem Pert

Set type: genes differentially expressed after treatment with a drug or compound
Resource: https://clue.io/

Up-regulated or higher (60):
DNAJC9, PRCP, CA14, C11orf71, FAM168B, RAD50, APBB2, ADCY9, ASRGL1, TMEM258, CDHR1, SMNDC1, RBM6, PTK2B, KRT31, BRCA2, CCDC59, NOTCH1, MBNL2, SLC25A46, CPNE6, GREM2, DSG2, IGF1R, CCL25,
TBC1D31, HLF, DBT, CACNG5, EPOR, C11ORF48, CREB1, CD209, ADH5, GM2A, NPM1, CASP6, ATP11B, CBLL1, APEH, NVL, TRIM13, ATXN7L1, AMZ2, B3GALT4, MYLK, FBXL12, EPN2, ATAD2, ARHGEF3,
PKP3, SLC25A13, C2CD5, CST6, HK1, AMACR, PRKAG2, ARHGAP35, COQ8B, ERLIN1

Down-regulated or lower (27):
- ALDH6A1 (aldehyde dehydrogenase 6 family member A1)
- ALDH9A1 (aldehyde dehydrogenase 9 family member A1)
- ALDOA (aldolase, fructose-bisphosphate A)
- ALOX5 (arachidonate 5-lipoxygenase)
- ANO10 (anoctamin 10)
- APBB2 (amyloid beta precursor protein binding family B member 2)
- CDK10 (cyclin dependent kinase 10)
- CEP57 (centrosomal protein 57)
- CLEC1B (C-type lectin domain family 1 member B)
- CMA1 (chymase 1)
- CNOT4 (CCR4-NOT transcription complex subunit 4)
- COX7C (cytochrome c oxidase subunit 7C)
- DTNA (dystrobrevin alpha)
- ECEL1 (endothelin converting enzyme like 1)
- EED (embryonic ectoderm development)
- GOLGB1 (golgin B1)
- HAVCR1 (hepatitis A virus cellular receptor 1)
- KCNK15 (potassium two pore domain channel subfamily K member 15)
- KERA (keratocan)
- KIF22 (kinesin family member 22)
- KSR1 (kinase suppressor of ras 1)
- NPAS2 (neuronal PAS domain protein 2)
- P2RY2 (purinergic receptor P2Y2)
- SEC63 (SEC63 protein translocation regulator)
- SYNRG (synergin gamma)
- TIMM9 (translocase of inner mitochondrial membrane 9)
- WASHC3 (WASH complex subunit 3)
